Organism: Homo sapiens
Source: Harmonizome dataset LINCS L1000 CMAP CRISPR Knockout Consensus Signatures
Set type: gene perturbation
Association: gene-gene associations by differential expression of gene A following perturbation of gene B
Measurement: gene expression by L1000 assay

Increased expression (250):
SSBP2, LSM5, OLFM4, RPS4Y1, NR2F1, ADO, SLC4A4, MMP12, EIF1AY, AQP3, NEBL, KDM5D, SPARC, PRKCA, RTN1, CEACAM5, RRAGA, PLN, SORL1, SORD, FBP1, C7, ACP3, LTF, AHSP,
PRUNE2, CSTA, KRT13, NEFH, PCP4, METRN, SLC6A8, SELENBP1, NKX3-1, CCNB1, CYP1B1, PAN2, ALOX5, AOX1, LGALS13, XPO7, KLK3, CREB3L1, NELL2, GPM6B, CADPS2, CRYBG1, NME4, SNCA, MYBL1,
KLK2, SLC4A1, LYZ, IGFBP2, PRF1, CCL5, KCNJ16, PRDX2, MME, HBB, MEIS2, TMEM35A, MSMB, GALC, TRIB2, CDH1, LOXL1, MAOA, ITGA4, RNF167, SDC1, RAD23B, PTPRD, CEP15, PRKD1,
ITGA8, SERPINE2, NR2F2, AOC1, LEFTY1, TARP, NUCKS1, TMEM158, SLC22A4, NELL1, SPOCK2, NFATC3, HS2ST1, IL7R, ALDH3A1, CXCL12, WFDC1, ALAS2, HLA-DQA1, SLC15A2, ARHGAP6, RARRES1, ANOS1, CD81, UCHL1,
XYLT1, TCN1, PCDH9, DPYSL3, GYPC, LMNB1, GPRASP1, SLC44A4, CST7, NTS, BANK1, TSPYL5, HSD17B6, CSGALNACT1, MAGI2, THAP10, DDX3Y, GALNT12, RUBCNL, TMX4, TCF21, MAL, WNT5B, PDE4D, SLC2A4RG,
VPREB1, DCXR, HBD, H2AX, ADRA2A, ELF3, ALDH1A3, LIG1, AMACR, FCN1, WNT5A, EFEMP2, GSTA4, PACSIN3, BIRC5, PCCA, ADAM22, PARM1, COL21A1, CSPG5, WASHC4, MUC4, DEGS1, PLGRKT, ICMT,
GNAQ, TSPAN8, RGS1, TADA2A, GREM1, RLIG1, CTSW, PCYOX1L, CYP4F3, SRPX, HSD11B1, TMEM255A, FGR, TMEM100, ALDH5A1, SERPINA1, GZMK, CSTF2T, SLC25A37, ANXA6, SALL1, TRMT5, SLC47A1, SLC39A8, NLGN4X,
EPB42, ZBTB18, KANK2, GANAB, LCK, LY86, TYROBP, EIF4E, IGLL1, TCF7, TFPI2, NKG7, CD3D, XK, STON1, CD302, DIPK1A, RFNG, GREB1, RPS6KA1, SATB2, CDKN2C, CD96, CDC20, PSIP1,
ENPP4, LPXN, DKK3, GPI, CCNF, CDC42EP4, PHLDA1, IL2RG, MMP7, SCNN1A, COCH, IGFBP3, PGD, NETO2, MSLN, CYP39A1, SLCO1B3, FOXA1, CDH3, PLAT, LPAR6, DUT, KCTD12, SRGN, MPDZ,
GALNT3, ALDOC, MAT2A, KLRK1, CNN1, BSCL2, GPM6A, GALNT7, RPS6KA2, ALCAM, NMU, TACSTD2, BHLHE41, DPEP1, LTB, VEGFA, CD8A, FKBP10, C1orf54, LTA4H, PRPF4, CLEC4A, GNAL, AGR2, ACP5

Decreased expression (250):
HSPB1, KRT23, TM4SF1, KLK5, EREG, HSPA1A, MIR22HG, HSD17B2, XIC, ATF3, NEAT1, PHACTR2, POLR2D, MAP7, AKAP8, LIMS1, AMDHD2, SELENOP, CLEC3B, RNPS1, IFI27, CLEC2B, SCGB2A1, PERP, EFHD1,
DOCK9, KRT14, HMOX1, GPRC5B, EIF5, CLU, ABCG1, MBL2, STC2, CITED2, SLPI, LAPTM4B, PEG10, AIM2, AKR1C3, KLF6, ATP6V1C1, SLC26A2, PLK2, SERPINB2, CDA, ID1, CGA, FABP4, SLC38A1,
MYOF, RTN2, CALML5, STAT3, ZNF91, F13A1, CLTB, IL6R, APOB, TSC22D2, F2RL1, CHIC2, PLAAT3, TENT5A, GPX3, MEF2C, TIMP3, TPD52, ENPP1, EMP1, KRAS, AKR1B10, MYC, CIDEC, CREB1,
CXCL2, KRT17, RRAGC, IL18, CRCT1, SOD2, STXBP2, MGLL, CCNG2, APOA1, BST2, CDKN1A, CD163, COL9A3, TCEAL9, INPP4B, TTR, DDX21, NPC1, PLIN1, GTF2B, GADD45A, RNASE1, ELL2, RAB1A,
PIEZO2, CADM1, TIPARP, PPP1R15A, H2BC12, TULP4, KRT7, HSPB8, JUNB, DYNLL1, TNFSF10, PPFIA1, DDIT3, ZBTB35, TPP2, GRAMD2B, SST, AREG, NFKBIA, RRS1, GPR88, EGR1, TPM4, CHAC1, KMT5B,
FGG, KLK7, COL11A1, BIK, CXCL10, PELI1, VSIG4, YTHDF1, PIK3C2A, VPS72, FN1, SGCE, MET, CD59, CRYAB, PTGS2, ARHGEF3, FNDC3B, TRAM1, DHRS2, CD34, CEBPB, ACSL4, NIT1, S100A9,
S100A7, FOLR1, ITSN2, ANKRD12, WASL, VNN1, MYO6, MCM2, FGA, MFAP5, POLDIP2, PSMC2, CHMP2B, HSPA6, KDELR3, SGK1, ISG15, RC3H2, SLC2A6, CXCL14, WSB1, ID3, MAN2A1, MRPS30, FTH1,
GSN, DDX3X, ADIPOQ, BRD4, BEX4, CAV1, DDA1, DNAJA3, SLC39A14, BSG, LAMTOR3, FOSB, LMNA, C21orf91, BEX3, NINJ2, CD36, EMX2, PFN2, SWAP70, FASTKD1, WTAP, HAL, AKR1C2, DAPK1,
SCGB2A2, NEU1, ASPH, GLS, DLX5, EFNA1, RNFT1, AACS, BTG3, PMAIP1, HSPH1, PDP1, FST, RHOD, STX7, IGF2BP3, APOC3, ZC3H15, PLAGL1, CTSA, NDFIP1, DNAJC2, CD55, ACTN4, SERPINB8,
SQSTM1, TNNT1, ARHGAP12, NNMT, MRPL18, LHFPL2, FAM110B, AKR1C1, NAMPT, PANK3, SULT1C2, ARHGAP17, GAB2, SPINK1, BATF, OSBPL1A, ITPR3, SLC26A3, TLR4, MBNL2, FADD, MAPK6, ADA, OLFML2B, PUDP

Gene set: EPCAM
epithelial cell adhesion molecule. This gene encodes a carcinoma-associated antigen and is a member of a family that includes at least two type I membrane proteins. This antigen is expressed on most normal epithelial cells and gastrointestinal carcinomas and functions as a homotypic calcium-independent cell adhesion molecule. The antigen is being used as a target for immunotherapy treatment of human carcinomas. Mutations in this gene result in congenital tufting enteropathy. [provided by RefSeq, Dec 2008] (NCBI Entrez Gene Database, 4072)
Link: https://ncbi.nlm.nih.gov/gene/4072
